Tmem100 KO mouse GSE57256 sample 3024
Mus musculus, Enrichr library Gene Perturbations from GEO

Study: GSE57256
Set type: genes differentially expressed after knockdown, knockout, mutation or overexpression of the named gene
Resource: http://www.ncbi.nlm.nih.gov/geo/

Up-regulated or higher (274):
6430548M08Rik, A4galt, Abat, Abcb1b, Acot1, Acr, Adam23, Adss1, Anapc11, Anapc16, Angptl4, Aoc1, Apod, Aqp11, Areg, Arg2, Arhgap26, Arih2, Arl4a, Arl4d, Arrdc2, Arrdc4, Aspg, Atosa, Atp10d,
Atp1b1, Azgp1, BC048546, Bcl2l11, Calca, Cbs, Ccdc120, Cd14, Cdc23, Cdc42ep4, Cdkn1a, Cdkn2b, Cfl1, Ch25h, Chia1, Cilk1, Cirbp, Cldn23, Cldn3, Cldn4, Clip1, Clip4, Cnnm3, Cnst, Cops8,
Cry2, Csrnp1, Cstdc4, Ctsh, Ctsl, Cttnbp2nl, Cxcl17, Cyp2b10, Cyp2b23, Cyp3a13, Cytl1, Dapk1, Dbt, Dcxr, Ddit4, Depp1, Doc2b, Dpep1, Dpysl5, Dtnbp1, Ear6, Ell, Epop, Eppin, Eppk1,
Errfi1, Fam107a, Fas, Fbxo2, Fbxo31, Fbxo32, Fbxo4, Fbxo44, Ffar4, Fgfbp1, Fkbp14, Fkbp5, Fmo2, Fnbp1l, Fos, Fst, Gabarapl1, Gadd45b, Gadd45g, Gdf15, Gdnf, Gdpd1, Gdpd2, Ggact, Glb1l2,
Gldc, Gm10052, Gm4956, Gnmt, Gpnmb, H1f2, Herpud1, Hk2, Hkdc1, Hspb8, Igf2bp2, Igfbp6, Igsf5, Il1r2, Irs2, Junb, Kcnip3, Kcnk1, Kctd12, Kdm3a, Khk, Klc3, Klf15, Klf4, Klhl21,
Klhl6, Krt18, Krt19, Lamc3, Lims2, Lox, Lpin1, Lpin2, Lpl, Lrrc8a, Ly6c1, Ly6g6c, Lzts3, Mab21l4, Map3k6, Map7, Mapk13, Mark3, Mat1a, Mfsd2a, Mknk2, Mnmip1, Mocs1, Mok, Mpv17l2,
Msc, Mslnl, Mt1, Mt2, Myrip, N4bp2l1, Nfil3, Nfkbia, Nfkbib, Nox4, Npc2, Nudt16, Nudt6, Nupr1, Odf2, Osgin1, Pcdh20, Pde2a, Pdk4, Per1, Per2, Pik3ip1, Pim3, Pip5k1b, Pla1a,
Plk3, Pmaip1, Pmvk, Pnpla2, Pnpla7, Ppp1r15a, Prodh, Prrc1, Ptpn14, Ptpn22, Ptpru, Pxdc1, Qsox1, Ranbp9, Rapgef3, Rasgrf1, Rbfox3, Reln, Retnlg, Retreg1, Rgcc, Rgs1, Rin2, Ripk4, Zfp36,
Rora, Scel, Scnn1a, Selenbp1, Selenbp2, Sema5a, Sema7a, Serinc3, Serpina3m, Sesn1, Aig1, Sgk1, Spp1, Sgsm3, Siah1a, Sik1, Slc10a6, Slc16a11, Slc23a3, Slc25a29, Slc25a33, Slc2a1, Slc35g1, Slc39a8, Slc6a9,
Slc7a11, Slc7a5, Socs3, Xdh, Sowahb, Spg21, Sphk1, Spsb1, Sqstm1, Srsf5, Srxn1, St6galnac2, Stfa1, Stim1, Stt3b, Stx3, Sult1a1, Sult1d1, Tacstd2, Tango2, Tbc1d15, Tbc1d8, Tbcel, Tcf23, Tcn2,
Tent5b, Tgfbr3, Thap4, Tinagl1, Tmc7, Tmem192, Tmod1, Tob2, Tor1aip1, Tpcn2, Tprn, Trim16, Trp53inp1, Tsc22d3, Tspan11, Txnip, Usp19, Usp2, Usp53, Usp54, Xpa, Zc3h6, Zfas1, Zmiz1

Down-regulated or lower (326):
Col3a1, Tyrobp, Cnpy2, Csk, Cd74, Pcolce2, Prmt2, Nme3, Pdia5, Acta2, Tnxb, C1qtnf2, Serf2, Vkorc1, Grk2, Cdc50a, Myl7, Nkg7, Srpx2, Synm, Icam2, Gamt, Tnfrsf19, Srsf7, Plvap,
Itih4, Lmo2, Ckm, Mfap5, Kitl, Pcdh1, Mgp, Zfp710, Rnf144a, Klk8, Arhgdib, Mybpc2, Impdh1, Josd2, Pdgfa, Nenf, Fkbp4, Plekha2, Stab1, Rpl13a, Ttn, Pdlim3, Nrros, Sln, Chst1,
Dpysl3, Myl3, Tmem100, Ddah1, H2-Aa, Tff2, Ndn, Cx3cr1, Parp1, Efemp2, Pcolce, Rem1, Col16a1, Pknox2, Nrep, Mfap4, Snca, Tmem119, Actc1, Slc1a3, Nuak1, Wfdc1, Fstl1, Dbp, Il33,
Tmem229b, HIST1H2AP, Pkia, Cemip2, Col6a2, Sash3, Asb2, Prc1, Sulf1, Scube2, Fzd2, Ccn5, Gja5, P2ry6, Ckmt2, Emcn, Osgep, Meox2, Hspg2, Ushbp1, Myo1f, Arap3, Adamtsl2, Klra18, Actg2,
Vegfd, Rpl3l, Slc7a10, Psmb9, Rasgrp3, H2ac10, Cx3cl1, Nrarp, Ccl4, Calm3, Stat1, Ripply3, Clca1, Ppp1r3c, Krt14, Pgam2, Adgre5, Vcam1, Thy1, Kcnh1, Cfd, Nckap1l, Ccnd2, Scn3b, Hey1,
Uba7, Ccl5, Aoc3, Adh1, H2-Ab1, Alg14, Rnase6, Eef1akmt1, Fpr2, Ptprs, Tril, Podn, Nppa, Rarres2, Crtap, Slc38a5, Rprml, Rflna, Mettl24, Vps36, Actn2, Col5a1, Coa4, Hsph1, Acoxl,
Tnc, Prkcb, Ankrd1, Tnni2, Ifi27, Plac8, Cenpa, Arsb, Gdf10, Rnpep, Adipoq, Tmem132c, Cdk5, Cd1d1, Olfm1, Lst1, Lgals1, Hba-a1, Tnfsf13b, Thbd, Eno3, Ifi27l2a, Dpp7, Il4i1, Elavl1,
Ncaph, Rgl1, Gyg1, Wnt7a, Tbx2, E2f2, Rsad2, Lrat, Cisd1, Tcf21, Stmn2, Gbp2, Myl4, Rptn, Gja4, Mmp2, Mcam, Tpm2, Slc27a3, Myl1, Tubb2b, Col1a1, H19, Aard, Clec3b,
Fam111a, Dynll1, Myo1g, Dgkg, Mapre1, CCL21C, Mybphl, Ca4, Emp3, Irgm2, Sod3, Tuba1b, Nup210, Hebp1, Adam17, Plekha6, Fbxo30, H2-DMa, Eng, Sh3glb2, Tek, Dnaaf9, Ccl21a, Atp1a2, Shisa2,
Lbh, Uhrf1, Kcnab2, H2-DMb1, Fcmr, Trmt1l, Fgd2, Rap2a, Ccl21b, Ikbip, Itgb7, Endod1, Itgb6, Col17a1, Pla2g15, Pdgfb, Ca3, Palld, Gnb4, Fbln1, Smarca2, Rasgrp1, Bst2, Rbp1, Lxn,
Mlst8, Nin, Gbp3, Tinag, Mapt, Arhgap4, Jmjd8, Srsf3, Csrp3, G0s2, Tufm, Ccdc3, Tnnc1, Ccn4, Abi3, Chordc1, Serpinh1, Dpp4, Pi16, Itga1, Tubb4a, Prelp, Meox1, Plcg2, Sh3gl2,
Stk17b, Cox8b, H2-Eb1, Psmb10, Ciita, Cdc42ep2, Cd93, Cxcl12, Olfml3, Hc, Rtl6, Tiam1, Akap12, Art4, Bmp3, Atp2a1, Glipr2, Krt4, Ttyh3, Mb, Zeb2, Xpnpep2, Lsp1, Sema4f, Cd52,
Nrp1, Hspa12b, Hsp90b1, Loricrin, Upk3b, Sell, Sox17, Loxl1, Pes1, Spon2, Ctsw, Cdh16, Ldb2, Gvin1, Eef1a2, Armcx2, Ncald, Fcer1g, Clec2d, Fkbp9, Igsf9, Cox7a1, Tuba1a, Ptprd, Tpgs2,
Mmp13
